Ecfcs Treated Gsk-343 Panobinostat GSE80819 1
Homo sapiens, Enrichr library RNAseq Automatic GEO Signatures Human

Study: GSE80819
Set type: genes differentially expressed between conditions of a GEO RNA-seq study

Up-regulated or higher (250):
NPTN, ARHGAP39, SIN3A, TPPP, GBA2, ORMDL3, JPH1, MAST3, CHRM4, CSGALNACT1, MARCHF9, AXIN2, NOG, CARMIL3, CRACD, RAB3IL1, LRCH4, GCA, DNAJC6, ORAI3, CYB5R1, SLC66A2, BRICD5, ST8SIA4, BCORL1,
AKAP5, KIAA0040, RP11-465B22.3, TBC1D10A, SC5D, LPIN1, NR6A1, USP38, TMEM25, LGR4, SAP30L, LRRC1, PEDS1, VEGFB, DACT1, MEGF9, CCDC110, SHOX2, NXPH3, PROB1, RARA, NPC1, CUTA, RELL2, ARHGAP12,
KLHL25, ELOVL6, CAMKK1, BAHD1, OTX1, DDIT4L, WHRN, ATP6V0A1, BCL9, ST3GAL5, M6PR, RAB3D, LDLRAD4, NUPR1, RAB11FIP1, SNX30, TRIM62, INPP5K, SESN3, RPP25, TENT5B, KIF5A, ATP2B1, PIM2, AFTPH,
SIRPA, ZCCHC14, SLC45A4, KMT5C, ARHGEF3, ERG28, LAYN, SOCS2, SLC27A1, CD24, CHKA, MFAP3L, DUSP10, BCOR, SLAIN1, RNF114, ZBTB46, GM2A, CERS4, ARL4C, QRICH2, JARID2, TBC1D8, PLEKHO2, ZNF252P,
CREG2, PLEKHF1, GP1BB, TUSC2, TLE1, SLC2A4, B4GALNT1, TMCC2, RRAGD, C1orf198, CAMSAP3, NALF1, TSC22D4, ELOVL4, CBX4, LDLR, TENT5C, FBXO33, STX3, FAM131A, LSG1, CELSR3, CDON, APOE, SGTB,
NALF2, AL034550.1, TMC6, SNPH, ENTREP1, RDH13, SEPTIN5, FBXO41, RAB40B, HES7, GGT7, RSPH4A, STIM1, PRKAB2, RIOK3, PGPEP1, PCYOX1, NFIL3, LBH, CD276, POU4F1, ICAM5, INSIG2, GRIN3B, MMD,
MXI1, STX7, GLI1, FGFR4, C2CD2L, SMIM10L2B, VASH2, GAS1, GLIS2, ASB6, LSS, RNF24, RASSF7, B3GNT2, GPR155, TM7SF2, NRP2, SERPINE2, WFS1, ASPHD2, LIPA, OCLN, HOXD1, NFATC2, CLN8,
EPOR, WNT9A, PTPRM, THSD1, STK4, CXXC1, PIK3CD, ISL2, SNTA1, STC1, SLC26A6, GPT2, MMP15, LIMCH1, PI4K2A, HS6ST1, BCL2L11, BMAL1, USP35, KIAA0930, CYSTM1, CFAP184, SAMD5, SLC25A42, SPATA13,
LRCH1, ARID4A, IQSEC1, MVD, GPRASP2, MAGEH1, NR4A3, PCYT2, KAZN, CCDC184, SLC38A12, GUCY1B1, EEIG1, PTCH1, TWIST1, MAP2K3, ABHD4, HSPA1B, NEDD4L, MRAS, OSBPL7, EDNRB, HOXA1, PLEKHH3, GPNMB,
TSHZ1, RHPN2, SORT1, TMEM121, MPV17L2, TIPARP, INKA2, TMEM170B, TMOD2, ZNF516, PODXL2, RAB3A, PRR5, PHETA1, ZBTB7B, HCN3, SLC25A30, RUBCN, TIGD3, PGRMC2, CHCHD7, GGA2, BBS12, SNAI3, ENPP4

Down-regulated or lower (250):
CNOT2, ZNF254, TET3, ADNP, POGZ, BRPF3, USF3, NRG1, MRPL27, THAP1, PDLIM5, MDM4, PRR12, ITPRIPL2, ITSN1, CISD1, FHIP2A, ZC3H11A, IKZF4, ABI3BP, SMG9, COL4A5, PSMA4, HCFC1, ZNF18,
PATZ1, ING5, DCTN4, NME6, ZFP1, ZNF784, ZNF24, ASXL1, TADA2A, ZNF646, FERMT3, GOSR1, ZCCHC10, ZNF804A, NEXN, CCNG1, NOD1, AP5S1, EPC2, DDX3X, SRSF4, PTPN2, ASB1, COIL, ZNF678,
PSTK, MAPK1IP1L, ARID1A, KMT2B, LPIN2, GABPB1, SLC25A15, ZNF787, ARMC5, MEPCE, CHD2, XBP1, ZNF33A, MRPL28, TAF8, TTC31, PEX2, UFL1, EPC1, ATXN7, BNIP1, ZNF624, PUDP, INTS6, UAP1,
THRAP3, SPACA6, KAT6B, ZNF41, ZNF43, TYW3, ZBTB1, PTPN12, MCRS1, NRDE2, BAZ1A, KEAP1, SETD7, ADAMTSL1, RBM23, USP21, SIAH1, FBXL3, MAP3K2, MSL1, KMT5B, CDV3, GGT5, SETDB1, C2orf42,
MATN3, ZBTB3, CD163L1, SARS2, INO80, PBRM1, EP300, SLTM, PYROXD1, ZNF689, PPP4R3A, SRCAP, RIOX1, PLAC8, CDK17, ATF7, DDAH1, NSD1, TEP1, ZNF644, CHTF8, WIPF2, RBM39, ERCC6L2, DUS3L,
ZNF335, LCOR, SREK1, ZFX, PLOD2, TIMCC, PBDC1, SNTB2, HNRNPH1, RP11-15K19.2, CCDC71L, SRSF6, ZNF414, SKA2, GMEB1, ATXN7L2, RAPH1, POLG, YARS2, FAM193A, AFG3L1P, NSUN4, INO80D, MAP2K7, KLF7,
NAV3, NALCN, CLDN11, ZNF692, GMEB2, VEGFC, TRIM27, CYP26B1, RP11-611O2.3, NUDT12, PLEKHG4, USP16, TRIM13, EWSR1, RUNX1, GTF3C3, BRD9, RASA1, BLTP3B, CPSF7, MMADHC, ZSWIM3, HIPK3, PRDM15, LYRM1,
ZBED5, BRD2, CDK10, PTBP3, ZNF236, AASDH, PNRC2, ZNF322, BANP, PDLIM1, YJU2, DET1, HAPSTR1, MORC3, RSRC2, ADI1, AKAP10, KBTBD2, EIF5, KDM8, IBA57, HCLS1, PRDM10, SLC7A11, HDGF,
KBTBD4, HMOX1, MGARP, SP2, TAF5L, CHTOP, ANKRD50, ZNF8, ABL2, RFLNA, ZNF333, RARB, CTCF, ZNF300, H3-3B, METTL16, GTF3C6, DKK1, CREBBP, NSUN3, PPRC1, MID2, SLC35D1, RLIM, RAPGEFL1,
FAM217B, SECISBP2, TNFRSF12A, UNK, FIZ1, ZC3H4, KAT5, PRDX3, ZCCHC9, ARSJ, RBM33, SHLD2, COA7, POLR3D, ANKRD18B, AGK, PSMA1, GNB4, SRSF7, MBNL1, PGBD2, BRD1, SCAF8, NCOA5, ALCAM
